# Troglitazone-100 mg/kg in Corn Oil-Rat-Liver-5d

Organism: Rattus norvegicus
Source: Enrichr library DrugMatrix
Set type: genes differentially expressed in rat or human cells and tissues after a compound
Resource: https://ntp.niehs.nih.gov/drugmatrix/

Up-regulated or higher (200):
Aadat, Abcb11, Acad8, Acadl, Acat1, Acss2, Adh1c, Afp, Aifm1, Ak2, Alb, Aldh6a1, Amfr, Ang, Ankrd13c, Apcs, Apoa2, Apoa5, Apoe, Arhgef19, As3mt, Asgr1, Atp5f1a, Atp6ap2, Avpr1a,
Banf1, C1qb, C1qbp, C2, C3, Ca3, Calm3, Cd14, Cdc50a, Cdh17, Cdo1, CES5, Chka, Cideb, Clic2, Clpx, Cnn3, Copz1, Cox19, Cr1l, Cxcl12, Cyb5a, Cyp1a2, Cyp51, Cyp7a1,
Ddc, Ddx6, Depp1, Ebp, Ei24, Emc10, Enpp3, F10, Fabp1, Fbxo9, Fcgrt, Fdft1, Fetub, Fmo1, G6pc1, Gabarap, Gbe1, Gc, Gchfr, Gck, Gjb1, Glod5, Glyatl2, Gnmt, Gnptg,
Grhpr, Gsta2, Gsta3, Haao, Hacl1, Hadh, Havcr1, Helz2, HIAT1, Hmgcs1, Hmgn1, Hp, HSD3B, Idi1, Immt, Isca2, Itih3, Itih4, Lamtor4, Ldha, Lgals8, LOC120102456, LOC679725, Lsr, Lypla2,
Macrod1, Mat1a, Mbl1, Mdh1, Mdh2, Med1, Mgst1, Micos10, Mrfap1, Mrps12, Msmo1, Mtarc1, Mtarc2, Mtpn, Mvd, Napa, Ndel1, Ndufa10l1, Ndufa3, Ndufb11, Ndufs7, Net1, Nfib, Nipsnap1, Nipsnap3a,
Nme2, Nr0b2, Nr1h4, Nrep, Os9, Osgin1, Pacc1, Park7, Pcbp1, Pck1, Pdia3, Pecr, Pemt, Pgam1, Pigr, Plbd2, Pmvk, Pnrc1, Pon1, Pon2, Popdc2, Pttg1ip, Pyroxd2, Rdh11, Reep6,
Retsat, RGD1561181, RGD1564906, Rnase4, Rnasek, Rnls, Rpl21, Rpl29, Rpl6, Rps8, Sc5d, Scp2, Sdf2l1, Serpind1, Slc19a2, Slc25a30, Slc39a4, Slco2b1, Smim14, Smpd1, Sod1, Son, St3gal6, Stap2, Stbd1,
Stmp1, Sult1a1, SULT1C1, Tacr1, Taldo1, Tcea3, Timm8a1, Tmed9, Tmem134, Tmem176a, Tmem205, Tmem97, Tprg1l, Tpt1, Tsku, Tspan31, Ttn, Ube2r2, Ubl3, Upb1, Uqcrc2, Vdac3, Vtn, Wdr83os, Xylb

Down-regulated or lower (400):
Slc38a3, Ythdf3, Myh9, Nob1, Sec22b, Hnrnpk, Enpp2, Akr1d1, Abcb6, Polg2, Gclc, Dnase1l3, Ndufa5, Prlr, Slc10a1, Serp1, Rpl39, Sephs2, Usp3, F5, Cfi, Cycs, Spcs3, Rps6, Dmgdh,
Kdelr1, Erlin1, Tram1, Cp, Slc35b3, Zeb1, Ldhal1, Mgat4b, Plaat3, Tm9sf2, C9, Stac3, Psmb3, Eef1b2, Pfdn5, Vps25, Yipf1, Dstn, Cmbl, Slc2a2, Atp5po, Pxmp4, Bri3, Comt, Col18a1,
Clpp, Rarres2, Azgp1, G0s2, Tmed2, Eif2s2, RGD1309362, Kmt2b, Rps17, Bsg, Timm10, Nrbp2, Npc2, Use1, Jade1, Sccpdh, Pts, Rpsa, Selenof, Hspa8, Fasn, Psma5, Prdx2, Cox7b, Slc27a2,
Apoc1, Fbp1, Pccb, Gstt3, Selenow, Tfam, Mrps5, Lamtor2, LOC120101643, Ibsp, Pnp, Dnajc3, Hpn, Mpc1, LOC366772, Cth, Acadm, Mrps23, Uso1, Adi1, Ltap1, Plk2, Lcat, Pgrmc1, Cops9,
Bola1, P4hb, Hsd3b7, Hao2, Dapk1, Fgb, Copb2, Glul, Serpina3n, Acsl1, Prdx1, Mrpl17, Mrpl32, Cops4, Mrps14, S100a9, Aspg, Cyp2c11, Hspa5, G3bp2, Pklr, Mgat2, Acaa1b, Fam98a, Hrg,
Rcl1, Mogs, Katnbl1, Asgr2, Sdf4, Tsc22d1, Psmc1, Cope, Cd36, Isca1, Samm50, Gamt, Psmb4, Dhtkd1, Rack1, Fmo3, Tbce, Snw1, Rpl32, Ciao2a, Il1rap, Eef2, Pgk1, Mrpl9, Uox,
Phb2, Churc1, Tln2, Gnpnat1, Atp5mc3, Cyp2c6, Cpeb4, Abi1, Suclg1, Eif2s1, Emc2, Nudt7, Mgat1, Kdm5b, Rps15, Prodh2, Hipk1, Inhbe, Stat3, Cisd1, Hal, Vegfa, Nlgn2, Abcc6, Pabir1,
Cyp2e1, Zfp260, Slc16a1, Slc38a2, RGD1565889, Serpina3m, Cldn3, Gucy1b2, Serping1, Apoa1, Psmd5, Ctsc, Slc37a4, Cavin3, Nsun2, Mrpl15, Slc25a10, Atp6v0b, Ehhadh, Sdhb, Tubb4b, Eci3, Khk, Nit2, Cstb,
Tat, Serpina10, Pitpnb, Tpsb2, Nit1, Hnrnpm, Shmt2, Rida, Cyp4f6, Grpel1, Anxa1, Wbp1l, Plin3, Mal2, Cpt2, Smad5, Akr1c14, Fth1, Mat2b, Slc66a2, Ppp1cc, Srsf5, Cbr4, Orm1, Sds,
Gdi2, Sert1, Acox1, Hprt1, Agpat2, Nupr1, Mtus1, Bzw1, C1h11orf58, Fbxw5, Rbp1, Marchf6, Spp2, Adtrp, Chmp5, Rpl10, Swi5, Slc38a4, Atp5mc2, Puf60, Msrb1, Tcp1, Acads, Ttc1, Tmem14c,
Ugdh, Nap1l4, Pop5, Rpl10a, Pdia5, Scarb1, Cdh1, Psma6, Echs1, Tor1a, Lage3, Rrp7a, Slco1a1, RGD1565157, Fkbp11, Cox5a, Adora3, Sult2a1, Rps19, Naxd, Sar1b, Wfdc2, Acaa2, C4bpa, Cyp3a23-3a1,
Ppif, Copa, Ran, Hmgb1, Tfrc, Tbca, Bpnt1, Npm1, Crot, Nr1h3, Sdcbp, Selenop, Ppp2r1b, Vkorc1, Cxcl1, Rab11a, Csrp1, Plpp3, Ugt2b15, Atp5pb, Fahd2a, Atp5f1c, A2m, Map2k5, Cyp3a18,
Faap24, Prph, Pdk1, Abat, Ces1c, Nqo1, Golga7, Hadhb, Ftcd, Sult1e1, Abcc2, Gldc, Actl6a, Ugp2, Dpyd, Amacr, Rbis, Nt5e, Prdx4, Atp2b1, Acadvl, Psmd2, Hspe1, C18h18orf32, Ndufb8,
Hsd17b2, Baat, Psmb10, Lamp2, Rbbp7, Txndc12, Capn15, Oaf, Serpina3c, Ccl6, Atp5mc1, Asic3, Insig2, Cbfb, Gls2, Ubqln1, Plg, Rpl23, Txn1, Tyrobp, Cpa1, Ube2b, Tagln2, Osbpl9, Fads1,
Alas2, Vamp4, Ethe1, Prkd3, Calm2, Dek, Alcam, Pgap6, Psmc4, Ahcy, Mag, Abhd2, Canx, Rps10, Yipf5, Sephs1, Psma4, Trir, Tmem41a, Iah1, Nedd8, Klkb1, Eif4a1, Naxe, Vps51,
Babam2, Ghdc, Pdia4, Cfap20, Psmc2, Abcf2, Dnaja2, Pah, Dgat2, Pbld1, Sparc, Zfp36l1, Proc, Cmpk1, Cyp2c22, Fabp7, Aldh3a2, Atp5f1d, Psmb7, Tmem223, Echdc2, Decr1, Xpo7, Herpud1, Ivns1abp
